Organism: Mus musculus (genes given as human orthologs)
Source: ChEA3 benchmark signatures
Content: genes that go up after a single transcription factor is knocked out, knocked down or overexpressed (GEO study)

Genes (438):
SLC38A4, PDIA3, TMOD3, TIMM23, PGK1, NDUFB5, TALDO1, POLR2L, MTPN, CPE, HSD17B10, ID2, TGIF1, CLPTM1L, IGFBP1, COX7A2L, ACOT9, DAP, ELOVL5, TIMM17B, NDUFA9, PSMB1, ATP5F1A, CHCHD3, NPC2,
C4BPA, NDUFS5, YWHAQ, FLNB, PSMA2, LAMP1, YWHAH, FGB, CLTC, NFE2L2, VKORC1, HSPE1, CAVIN3, SNX3, TXNDC17, IARS1, SYPL1, DLD, RETREG1, RPL18, SEPTIN2, NACA, PTTG1IP, MICOS10, MYADM,
JTB, CNPY2, DDB1, PSMA6, PSMB7, ROMO1, APOC4, UQCRH, ATP5F1E, EIF6, F12, ITM2B, RPS6, G6PC1, B4GALT1, ORM2, ACAA2, PSMD14, RBM3, NEK7, ALDH9A1, SLC39A4, EPHX1, PEPD, NDRG2,
KRTCAP2, RPL5, AP3S1, EI24, PSMA7, PLG, APOH, ZWINT, GARS1, GORASP2, SPG21, PLK3, THBS1, PJA1, ZFAND6, CLIC4, ARL5A, DCTN3, PPP1CB, UBE2R2, HMGCS1, MTCH2, CD164, AGT, PTGES3,
TRAPPC1, KNG1, TRAM1, PGM2, NDUFA5, SPCS2, NDUFS6, COA3, HNRNPK, FCF1, NDUFAB1, ACSL5, PLAC8, SLC3A2, DPM3, SGK1, COL4A1, ATP6V1D, SLC25A17, MYH9, PSMD6, RPL36, RBBP4, UGDH, TAT,
BHMT2, CPS1, COMMD6, FAM120A, CD63, MEF2D, NDUFS3, EIF3M, TOMM7, C12orf57, TUBB2A, SF3B6, ADH5, SDHD, ARL6IP1, DSCAML1, QDPR, OSTC, COX7B, MRPS17, PRMT1, LTA4H, SLC25A15, GJB2, CSNK1A1,
PCK1, SMAD4, PSMB6, COMT, PIGQ, TUFT1, RPS5, GSR, RPL22L1, EIF3K, NARS1, MSN, VDAC3, PZP, B2M, MAP7D1, COX7A2, PSMD9, PCBP1, PPP2R5A, ITIH3, DRG1, YIPF5, HMGN1, UQCR10,
PSMD4, MRPS34, RPS26, JUND, H2BC4, ATP6V1C1, PSMB5, TMEM176B, RPS19, XBP1, CFI, APCS, MRPL35, AP3D1, CCNI, NCKAP1, YIPF1, ITGAV, GLMP, EIF4A2, EMP1, RNF11, GPX4, PSMA3, CYB5R3,
ERH, SLIRP, SELENOS, RBBP7, CAPZA1, ABCC3, LDLR, DDC, TMEM167A, GABARAPL1, SLC2A2, BCKDHB, SMOC1, PSMA5, SSU72, UQCRB, H2AC6, TMCO1, RPS17, LMO4, TSPAN31, NDUFA2, ARF4, ELAVL1, EIF4EBP1,
ACTR3, UGP2, HIF1A, YBX1, PCYOX1, F11R, RTN4, SEC61B, SDC4, AASS, AHNAK, MGST1, SULT1A1, ANXA3, C3, ARPC1B, ENG, ITIH2, ABCD3, EIF3D, ATP6V0E1, TMED7, SERP1, RPL3, GRHPR,
PCBD1, CERS2, PLA2G12A, TMED10, UQCRC2, ARFGAP2, TEX261, RAB9A, NSA2, AMFR, RANBP1, SLC35D1, ANXA1, LRRC59, NAXE, PARK7, MRPL24, CP, PDCD5, AADAC, HSPA5, SNX6, CYB5A, APOA5, F2,
GCLM, ATP6V1G1, FKBP9, ATL2, AKIRIN2, YWHAG, SIDT2, SERPINC1, FGG, NISCH, CMPK1, MRPL52, NNMT, HSP90B1, RAB11A, SOD1, TXNDC9, ETFDH, CHCHD10, BTF3, UBL5, FAH, CD14, SKP1, F2R,
HGD, ORM1, FRRS1, PRKAR1A, PTP4A1, PPA1, GLRX3, LATS2, NDUFA3, CYP1A2, LAPTM4A, C4A, TPP1, ATP5IF1, NDUFV3, RAC1, RNF181, SELENOT, NUDT4, MORF4L1, COX6C, COPS6, ZFP36L1, SFXN1, FDX1,
ARPC2, NDUFS2, CTSL, VMP1, MPC2, RPL10A, RPL23A, TMEM230, VAMP8, SKIC8, H6PD, TSPAN12, SQSTM1, CCT8, UGT1A10, MDH2, GSTK1, PNP, TUBB6, ATOX1, SERPING1, HSPB8, PDHA1, CCT5, SMDT1,
NOP10, RHOQ, TAF10, DSTN, UBB, ATP6V0B, ELOB, ALAS1, EIF3C, CSTB, NDFIP1, APP, CCL2, SQLE, TMEM176A, LONP2, PAH, UOX, S100A6, PAWR, SUGT1, DDIT4, WBP1L, ITIH4, RPS11,
KDELR3, CTSZ, RPS15A, CSDE1, AHCYL1, ACTA2, WDR1, PLIN2, GSTZ1, ITGB1, TBCA, RPL7, FKBP2, CHD4, MORF4L2, PSMC6, NDUFA11, PSMB3, SEC11A, ALDH1A1, ECI2, GNPNAT1, SEC61G, BUD31, EBP,
CHMP4B, PGRMC1, RARRES2, REEP6, CPT1A, HK1, NDUFB3, LGALS1, HSPA9, MARCHF5, WDR77, CNN3, NUDT19, TMEM208, RAB18, ST3GAL5, BAAT, CDC42, RDX, ECH1, FAM162A, SNRPD2, RCL1, SEC61A1, KDELR1,
CD81, FGA, LASP1, ACTR2, TMEM160, SERPINA10, BRK1, MANF, PRDX3, ANXA6, ACTN4, GCLC, VTI1B

Experiment: HIF1A MUT MOUSE GSE1321 CREEDSID GENE 791 UP
